Organism: Homo sapiens
Source: Enrichr library Disease Perturbations from GEO
Set type: genes differentially expressed in disease samples or models against controls
Resource: http://www.ncbi.nlm.nih.gov/geo/

Up-regulated or higher (221):
ADGRG7, NREP, CHI3L2, BANK1, ANKRD1, TMEM196, KRT1, HLA-DPB2, CCR4, PRKCA, EPB41L4A-AS2, MYO7B, LGSN, IST1, EIF5A, NUDT11, WWC1, TAMALIN, PIK3IP1, NAP1L3, SMN2, OLFM3, KANK1, MAS1, IQCF5,
TAS2R45, C1orf74, SRRM3, S100G, NRCAM, TRIM39, SYNE3, EIF4E3, HAPLN2, RDM1, DZIP1, WDR48, FAM43A, HACD3, BEX1, NCS1, UTY, GTF2A1, DHRS7C, TAF4B, PPP6R3, CD2AP, SIRAL2, ZNHIT2, PBXIP1,
ZNF441, TRPC3, CHGB, ADGRE1, DBN1, ACTRT1, CD200, H1-3, PABPC4, KBTBD11, RASSF5, SAAL1, TNFRSF18, CAMK2N1, GSC, ACACA, CLU, CTNNAL1, SLC25A21, ASB8, LTBP1, COL3A1, IZUMO4, METTL16, GAREM1,
GJB6, PACSIN1, NOC2L, KIT, IGFBP3, MIP, SPMIP4, RBFOX1, MYOM2, MBNL2, MAGEB4, PDE6H, CTLA4, CYTH3, ZMAT5, AEN, CES4A, TUBGCP3, ANKRD13A, ATAD5, PDCL2, CALB2, FASN, ARSK, RANBP6,
ATP2A2, SLC22A17, NTRK3, CCDC54, FGF21, FAM81B, RNF216, PALS2, IL18, CCR9, YWHAG, CHRAC1, ADAM23, SACK1A, AASS, LAIR2, COBL, SOCS2, BROX, CEP55, MAGIX, TOP2A, KLRC2, LRRC19, C20orf96,
SCML1, C1orf115, ANGPTL5, ARHGEF5, GSTM4, ABCF3, RPS26, UNC5B, RGS22, TLK1, NUS1, ANKRD55, TCN1, NLRP8, DNAI2, AGBL4, COL6A1, DNAJC6, GNGT1, ARFGAP2, SPTBN1, YTHDF3, DUSP8, ACAP1, CCDC136,
H2AC21, RETREG1, SLC22A4, DDX43, SFTPA1, FSD2, GEM, PPFIBP2, TNFRSF17, LRRC2, CCNJL, FHIT, SIAH1, SULT1B1, TGIF2LY, FGF11, ECHDC3, ROM1, PPP4R2, ANK2, CHEK1, CNKSR3, LRRC4, CRH, SLC27A6,
SOX11, SLC19A3, AKR1D1, PNOC, AGMAT, UBXN2A, GSTM2, HRH3, SOCS4, MMP27, C12orf60, SYT5, TUBE1, PIK3CD, RTP1, DEFB132, BBS5, OR4K13, C19orf33, ZCCHC12, R3HDM4, LOC100129322, XRCC6, CD79B, ELP5,
TIAM2, ELOVL4, NELL2, SLFN13, LRRC43, CFAP52, OCLN, KIDINS220, RGMA, DNAL1, HMGB3P1, MAP3K1, DHRS7B, PRPS1L1, SYT8, PLCL1, TNS4, RABEP1, IFT70B, ZBTB8A, HOXA7

Down-regulated or lower (379):
ABCC3, ABHD6, ACBD5, ACKR4, ACOX1, ACP3, ACTL10, ACVR1, ADAM28, ADAM9, ADAMDEC1, ADGRE2, ADM, ADORA2B, AHR, AIF1, ALDH2, ALK, ALOX5, ALPG, ALPK1, ANGPT2, ANXA5, APOBEC3B, APOC1,
AQP9, ASGR1, ASIC2, ASPRV1, ATF5, ATP6V0D2, ATP9A, AXL, BAALC, BASP1, BAZ2B, BEST1, BRINP2, C14orf132, C15orf32, C1QA, C5AR1, CALHM6, CAPG, CARD9, CBR4, CCL2, CCL7, CCL8, CCRL2,
CD163, CD163L1, CD300LF, CD302, CD33, CD38, CD3D, CD3G, CD52, CD68, CD83, CD8A, CDH10, CDH26, CEBPA, CEP15, CFB, CFD, CFP, CHST15, CIART, CILP, CLEC4A, CLEC4E, CLECL1,
CLIC2, CMKLR1, CMPK2, COQ7, COXFA4L3, CPM, CPVL, CRABP2, CREG1, CRYBA4, CSF1R, CSF2RA, CSGALNACT1, CST3, CSTA, CTSB, CTSL, CTSZ, CTTNBP2NL, CXCL1, CXCL10, CXCL11, CXCL2, CXCL3, CXCL5,
CXCL8, CXCR6, CXXC4, CYBB, CYFIP1, CYP1B1, DDO, DDX17, DOCK4, DTX3L, DUSP1, EDEM3, EIF2AK2, ELAPOR2, EMILIN2, EMP1, ENPP2, ENPP6, EREG, ETV6, F9, FABP5, FADS1, FAM106A, FANCA,
FCGR2B, FCN1, FGD2, FGD4, FGL2, FLJ32154, FLJ32742, FOS, FRY, FSBP, FXYD6, G0S2, GASK1B, GBGT1, GBP1, GK, GLT1D1, GM2A, GPNMB, GPR183, GPX1, GTSF1, H1-0, HBB, HCAR3,
HCG4, HCK, HESX1, HLA-DMB, HLA-DQA1, HLA-DQA2, HLA-DQB1, HLA-DRA, HLA-DRB1, HLA-DRB3, HLA-DRB4, HLA-DRB5, HNMT, HNRNPLL, HOXC12, HSD17B3, HTR6, IAPP, IER3, IFI30, IFI44, IFI44L, IFIT1, IFIT2, IFNGR2,
IFNLR1, IL13, IL13RA1, IL18BP, IL1B, IL1RN, IL4I1, IL7, IL7R, IMPACT, INHBA, INKA2, INTS2, IRAK3, JAML, KATNBL1, KCNH1, KCNMB1, KCTD12, KDM5D, KDR, KIF3A, KIRREL2, KLK7, KPNA5,
KRT23, KYNU, LAMP3, LGALS2, LGALS3, LILRA3, LILRA5, LILRB2, LILRB3, LILRB5, LIMS1, LINC00115, LINC00260, LMAN2L, LMO2, LOC100507431, LOC142937, LPAR6, LPL, LRMDA, LRRC25, LRRK2, LY86, LY96, LYZ,
MAFB, MAFF, MARCHF1, MARCKS, MARVELD1, MCOLN2, MDGA1, MERTK, METTL15, METTL22, MEX3B, MGLL, MILR1, MIPOL1, MMP19, MNDA, MOBP, MS4A1, MS4A4A, MS4A6A, MS4A7, MSANTD4, MT2A, MUCL3, MX1,
MX2, MYCL, MYOF, NABP1, NAMPT, NCEH1, NCF2, NELL1, NEXN, NFATC2IP, NFE2L3, NFKBIZ, NFXL1, NLRC4, NLRP3, NOD2, NPL, NRSN1, OAS3, OLIG1, OR10G8, OR51B4, OTOA, PAPSS2, PCDHB10,
PCDHB9, PCSK9, PDGFC, PDP1, PF4, PF4V1, PID1, PLBD1, PLGLB2, PLXDC1, PNMT, PPA1, PPBP, PRDM13, PSPH, PSPHP1, PTER, PTGIR, PTGS1, PTX3, PYGL, RAB20, RAD51AP1, RBM47, RBPMS2,
RC3H1, RGL1, RGS18, RSAD2, RSPO1, RUBCNL, S100B, SASH1, SAT1, SCD5, SCN1A, SCN4A, SELENOP, SEPTIN10, SEPTIN5, SESTD1, SGK1, SHTN1, SIRPA, SLC15A3, SLC22A5, SLC26A7, SLC35E3, SLC35G2, SLC38A6,
SLC5A10, SLC7A8, SLCO2B1, SMCO4, SOD2, SPATA3, SPATS2L, SPINT2, SPIRE1, SPRY1, ST3GAL6, STAB1, STAP1, STAU2, STYK1, SULF2, SUN3, SYNC, TAOK1, TBC1D9, TCN2, TGFBI, TIMP2, TLR2, TLR4,
TLR5, TLR7, TM4SF19, TMEM51, TMEM8B, TNFSF13, TNFSF13B, TNNI2, TPH1, TRIB1, TRIL, TRPC2, TSHZ3, TSPAN33, TTN, TUBB6, TWNK, TYMP, USP18, UTS2, VDR, VHLL, XAF1, ZC2HC1A, ZNF177,
ZNF284, ZNF613, ZNF646, ZNF683

Set: melanoma DOID-1909 human GSE6887 sample 951
Study: GSE6887
